# CRCGN015_MCF10A_48H:D01

Organism: Homo sapiens
Source: Harmonizome dataset Carcinogenome Chemical Perturbation Carcinogenicity Signatures
Set type: small molecule perturbation
Association: gene-small molecule perturbation associations by differential expression of gene following small molecule perturbation
Measurement: gene expression by L1000 assay

serotonin 100.0 um perturbation at 48 h in MCF10A (Carcinogenome)

Increased expression (27):
- NR3C1 (nuclear receptor subfamily 3 group C member 1)
- WIF1 (Wnt inhibitory factor 1)
- MAMLD1 (mastermind like domain containing 1)
- PACSIN3 (protein kinase C and casein kinase substrate in neurons 3)
- STAP2 (signal transducing adaptor family member 2)
- LAGE3 (L antigen family member 3)
- SMIM40 (small integral membrane protein 40)
- CXCR4 (C-X-C motif chemokine receptor 4)
- MAPKAPK5 (MAPK activated protein kinase 5)
- PDLIM1 (PDZ and LIM domain 1)
- PECR (peroxisomal trans-2-enoyl-CoA reductase)
- TIAM1 (TIAM Rac1 associated GEF 1)
- HBA1 (hemoglobin subunit alpha 1)
- BFAR (bifunctional apoptosis regulator)
- IPO13 (importin 13)
- CHN1 (chimerin 1)
- PPOX (protoporphyrinogen oxidase)
- BRINP2 (BMP/retinoic acid inducible neural specific 2)
- NR1H3 (nuclear receptor subfamily 1 group H member 3)
- PIK3CA (phosphatidylinositol-4,5-bisphosphate 3-kinase catalytic subunit alpha)
- RAB13 (RAB13, member RAS oncogene family)
- RRAS2 (RAS related 2)
- ADAT1 (adenosine deaminase tRNA specific 1)
- RNF19A (ring finger protein 19A, RBR E3 ubiquitin protein ligase)
- NAA10 (N-alpha-acetyltransferase 10, NatA catalytic subunit)
- TMEM101 (transmembrane protein 101)
- CHIT1 (chitinase 1)

Decreased expression (17):
- HMGCS1 (3-hydroxy-3-methylglutaryl-CoA synthase 1)
- PSMD10 (proteasome 26S subunit, non-ATPase 10)
- ANXA3 (annexin A3)
- CDKN1B (cyclin dependent kinase inhibitor 1B)
- MSMO1 (methylsterol monooxygenase 1)
- SCYL3 (SCY1 like pseudokinase 3)
- GSTA4 (glutathione S-transferase alpha 4)
- DCK (deoxycytidine kinase)
- CEBPZ (CCAAT enhancer binding protein zeta)
- IDH1 (isocitrate dehydrogenase (NADP(+)) 1)
- PLK2 (polo like kinase 2)
- RHOB (ras homolog family member B)
- SECISBP2 (SECIS binding protein 2)
- HNRNPH2 (heterogeneous nuclear ribonucleoprotein H2)
- SLC12A2 (solute carrier family 12 member 2)
- PAIP1 (poly(A) binding protein interacting protein 1)
- S100A11 (S100 calcium binding protein A11)
